Organism: Homo sapiens
Source: Enrichr library Drug Perturbations from GEO 2014
Set type: genes differentially expressed after treatment with a drug or compound
Resource: http://www.ncbi.nlm.nih.gov/geo/

Up-regulated or higher (89):
ACKR1, ADAM8, ADH1B, ALOX5AP, AQP1, ARHGAP25, BMP7, C7, CALCB, CCL11, CCL3, CCL5, CD37, CD3D, CD48, CD52, CHI3L1, COL9A3, COMP, CPS1, CR2, CSF2RB, CTNNA2, CTSE, CXCL1,
CXCL10, CXCL2, CXCL3, CXCL8, CXCL9, CYP1B1, DEFA5, F13A1, FABP4, G0S2, GAL, GAS1, GCG, GZMK, HCAR3, HHLA1, ID1, IDO1, IGF1, IL1B, IL6, ING1, ITGA7, KCND3, KYNU,
MICB, MMP1, MMP3, MS4A1, MSLN, MYBL2, NCF4, NEDD4L, NOS2, NPTX2, OLFM4, P2RX5, PCP4, PDPN, PI3, PIM2, PPBP, PRSS2, PTGDS, PTGS2, RAMP1, RARRES1, REG1B, REG3A, RHOH,
RPS4Y1, RRAD, S100A8, S100A9, SLC7A1, TAC1, TNFAIP2, TRAF3IP3, TRBC1, TRIB2, VCAM1, WIF1, XIST, ZG16

Down-regulated or lower (318):
RIT1, BTNL3, AGPAT2, ABCC3, SMPDL3A, SPP1, PPP1R12B, MUC2, PITPNB, THBS4, DES, FOS, TP53I3, EIF2S3, KRT6A, CCL15, LAMA3, CYP2B7P, MT1F, HSPA1B, CRYAB, EIF4E, SLC27A2, DUSP5, KLK10,
PPARG, TFF1, TMED7, GFPT1, INS-IGF2, IRS1, PER2, KIF13B, PF4, UGT2B17, GSTZ1, FPGT, CA4, RNASE4, ATP6V1A, PSPHP1, ENTPD5, RSAD2, ABCC6P2, PTPN7, ITGA1, DUSP4, PIGR, CDS1, DCTN6,
GPA33, DIO3, APOBEC1, ABHD14A, SEMA5A, SI, GAGE12D, MXI1, LGALS2, CHGA, CLCA1, MYO1A, ALDH1B1, ADH1A, PDE4D, DSC2, UCP2, KRT19, DUSP1, BTBD3, ATP12A, HLA-DQB1, LZTS3, CCL19, TGOLN2,
AQP3, CDK13, NR1H4, SMAD5, SLC35A3, GNS, ACTG2, MALL, XK, OAS2, ADM, PAPSS2, SRI, KRT16, SULT1B1, NMT2, TAP2, ZNF33B, GSR, TRAF5, TRAPPC6A, PLCB4, MDK, ATF3, SLC12A2,
CTBP1, NOX1, FAM47E, CEACAM7, TRIM15, HSD17B2, SOX9, HBEGF, TFF2, SLC26A2, MAGEA5P, VWA5A, PLCB1, HMGCS1, FBXL14, MLLT3, TBC1D9, MGMT, ABCB1, NCK1, AQP8, CTCF, SATB2, FOSB, EPHB3,
ACADS, SEMA6A, SAA1, IGHA1, SPINK5, SEPTIN11, APOC1, KIAA0894, TSC22D3, BCL10, TSPAN5, PADI2, SRPX2, HBA2, IFI6, UGT8, SLC6A8, ADH1C, H2AC6, PTGER4, MAOA, CBLIF, SLC25A1, NR4A2, RBCK1,
AGPS, TOR1B, SYNM, ADGRG6, FABP1, NRAS, ANPEP, ADGRG2, TFRC, MYH11, IFI44L, ARHGAP5, SOCS6, MST1L, GLB1L2, SUCLG2, CRYM, PSPH, F2RL1, CLIC5, CFD, NPM3, CD200, LGR5, IGHM,
FMO5, ANG, TNNC2, UGT1A3, HES1, FCGBP, ISG15, BCAS1, MT1H, CTSZ, DDX3Y, DPT, NUDT21, CHP2, FGFR3, MEP1A, NNAT, CCL18, KDELR3, KIF5C, DSG2, UGT2B15, TSPAN1, RHOBTB3, PCCB,
PANK3, P2RX4, DMTN, LY6G6D, CDK7, SGK1, NEDD9, SLC26A3, LOX, MAGEA1, AREG, PRODH, ENPP1, DEFA6, SLC4A4, PCSK1, SYNE2, NAT1, CCDC6, NEAT1, UGT2B7, PHLDA2, PFN2, CHN2, MUC5B,
AP1S1, FAS, IL1R2, CA9, MACIR, NMU, KLK1, TSPOAP1, ANXA2, TPSB2, HPGD, ATP8B1, KBTBD11, NTRK2, CLU, OVOL2, HMGCS2, SCCPDH, SCGB2A1, SLC1A1, HPN, MT1E, RAB31, NQO1, GNA11,
DDIT4, FGFBP1, STK38, ALDOB, ACOT13, SOSTDC1, AKR1B10, CALM1, SPINK4, RPS6KA3, PTPRD, AHCYL2, AI391564, NKX2-1, B4GALT2, GUSBP3, IGFBP2, MAGEA6, IFIT1, PCK1, PTPRO, HMGCR, HYAL1, KLK11, HOXB13,
IL24, OASL, NR3C2, PNMA2, KRT20, FXYD3, UGDH, GUCA2A, OAS1, COQ2, MPST, CLDN8, SIK1, ITGA6, NR1H3, C1QTNF3, TLE2, NAAA, MT1X, CKB, MEP1B, IL13RA1, SCARB2, DDX17, IFIT3,
AGR2, 32163_F_AT, TST, PARM1, PRKACB, LOC100505584, DESI1, KLF4, CA12, CEL, EIF2A, KCNS3, BUB1B, HBB, THBS1, FCGRT, INPP1, CCL8

Gene list: celecoxib homo sapiens gpl8300 gds3384 chdir
Study: GDS3384
